Organism: Homo sapiens
Source: Harmonizome dataset Carcinogenome Chemical Perturbation Carcinogenicity Signatures
Set type: small molecule perturbation
Association: gene-small molecule perturbation associations by differential expression of gene following small molecule perturbation
Measurement: gene expression by L1000 assay

Increased expression (44):
STK10, INPP4B, E2F2, ABCC5, PLCB3, GPER1, LYN, NOTCH1, KAT6A, PLSCR3, CYCS, ZBTB35, PKN1, PHKA1, VPS28, JADE2, APBB2, TBPL1, ZNF492, ADAT1, TAC4, PACSIN3, RNF139, GPHRA, DMAC2L,
DDX43, SLC35B1, WASF3, CEP131, TBP, DOCK6, EVL, TMEM101, MMAB, ARHGEF3, POGLUT2, THAP12, RFNG, SPARCL1, RHBG, REXO5, SF3A3, RFXAP, PSMB10

Decreased expression (37):
CASP7, OXA1L, WASHC4, ITGAE, DERA, PCNA, NT5DC2, CD58, SLC35F2, CCNB1, ZMIZ1, ST6GALNAC2, FGFR4, RNF167, HSPA8, SCAND1, DNAJB6, MPST, CD82, FURIN, B3GNT3, CD72, MAP3K14, RASAL1, CHST1,
ABCF3, CLTB, FBXO7, BCL7A, PLXNB2, CD9, TNFSF12-TNFSF13, ZNF514, LRRK1, IFT20, P2RX5, NPY

Gene list: CRCGN008_HEPG2_24H:C09
1,1,1-trichloroethane, technical grade 9.75 um perturbation at 24 h in HEPG2 (Carcinogenome)
